# Dmrta2 Progenitor Derived Mescs GSE90827 1

Organism: Mus musculus
Source: Enrichr library RNAseq Automatic GEO Signatures Mouse
Set type: genes differentially expressed between conditions of a GEO RNA-seq study

Up-regulated or higher (250):
9130008F23Rik, Abca1, Abcb1a, Acot9, Actb, Actr3, Adamts17, Alcam, Ano6, Antxr1, Anxa1, Arhgap22, Arhgap28, Arhgef16, Arhgef3, Arid5b, Atf3, Atxn7l3b, Bambi, BC024978, Bcl2, Bcl9l, Bend6, Bmp6, C1s1,
CAAA01147332.1, Cables1, Cachd1, Camk1d, Camk2d, Card10, Cast, Ccdc112, Ccdc8, Ccn1, Cd164, Cd320, Cd82, Cd9, Cdcp1, Cdyl, Cep170b, Cers4, Cgn, Cgnl1, Cldn4, Clec18a, Clic5, Crabp2, Creb3,
Crip2, Cryab, Csrnp1, Csrp1, Cul4b, Cyp2b23, Cystm1, D030056L22Rik, Dgkb, Dstn, Efnb2, Efr3a, Egln2, Eif4e3, Emx2, Entpd5, Epha4, Erp29, Exoc6, Ezr, Fabp3, Fam43a, Fblim1, Fgd3, Fhip1a,
Fmn1, Folr1, Foxg1, Fzd10, Gabpb2, Gadd45b, Gas1, Gjb2, Glce, Gm10118, Gm12070, Gm266, Gm42927, Grb10, Gsta4, H13, Hdac4, Herc3, Hmgb1, Hoxa9, Hoxb9, Hoxc4, Hspb8, Hycc1, Idh2,
Idi1, Ifi27l2a, Igf2r, Irs4, Itpr1, Itpripl2, Kank1, Kcnj2, Kif26b, Klf14, Klf6, Klhdc8b, Klhl9, Kng1, Large2, Lims2, Lmx1a, Loxl4, Lrrtm3, Ltbp4, Mafk, Magec2, Map3k1, Mbnl2, Mdk,
Megf6, Mid1ip1, Mme, Mpped2, Msmo1, Mt2, Myl6, Myo1e, Naa25, Nab1, Nabp1, Ncald, Nectin2, Nfe2l2, Nfib, Nr1d2, Nr4a3, Ntrk2, Nudt4, Obsl1, Ocln, Odc1, Olfml1, Opalin, Optn,
Id3, Osbpl5, Pax2, Pcsk9, Pde1a, Pdgfb, Pdlim1, Pdlim2, Pdlim5, Pdlim7, Pim1, Plbd1, Plec, Plekhf2, Plekhg2, Plk2, Pls1, Plxdc2, Pole4, Ppp1r15a, Prdm16, Prex2, Prss35, Ptbp3, Rab32,
Rbms1, Rcbtb2, Rfx2, Rgs6, Rhou, Rlim, Rnf17, Rspo2, Rspo3, Rybp, Samd5, Sat1, Sema3b, Sema3c, Sema3e, Septin4, Sgk1, Shisal1, Shkbp1, Slc16a2, Slc20a1, Slc22a3, Slc34a2, Slc38a4, Slc40a1,
Slc4a2, Slc6a15, Slc7a8, Slc8b1, Slit2, Smad6, Snx9, Sorcs1, Spint2, Ssh1, Stx3, Sulf1, Sumo3, Syde1, Syna, Tapbp, Tbc1d2, Tceal9, Me1, Tent5c, Thoc6, Tinagl1, Tiparp, Tll2, Tmbim1,
Tmem123, Tmem132c, Tmem88, Tmod3, Tnfrsf21, Tnnt1, Tnrc18, Tns4, Tpm1, Tpm4, Trak1, Trpc1, Tsc22d2, Uba1y, Ubtd1, Ucp2, Vnn1, Wdr1, Wnt8b, Zfp110, Zfp125, Zfp629, Zfy1, Zic3, Zim1

Down-regulated or lower (250):
Sdf2, Cntrob, Elac2, Dcakd, Mtmr3, Gps1, Dvl2, Sap30bp, Nts, Nipsnap1, Oxa1l, Psmb6, mt-Atp6, Hgs, Llgl1, Fbxw11, Prr11, Ccm2, Mapk7, 2810021J22Rik, Gper1, Rpl19, Gabarap, Lonrf2, Glod4,
Slc50a1, Fnip1, Uqcr10, Faf1, Hint1, Cep131, Dhrs11, Fbf1, Drg2, Aspscr1, Coasy, Cep68, Pnpo, Atp5mc1, Cstpp1, Patz1, Lrrtm1, Rad51d, Rgs9, Ints2, Med1, Smarce1, Gosr2, Synrg, Uqcrq,
Ccdc117, Tubg1, Sfrp2, Acat1, Bahcc1, Map2k4, Fat4, Derl2, C1d, Exoc7, Fut9, Plagl1, Rpl26, Meis1, Cdc42se2, Ptrh2, Ogdh, AC149090.1, Eif4enif1, Mtif2, Pimreg, Cyfip2, Arrdc4, Lhx5, Acsl6,
Gjc1, Atpaf2, Ndel1, Vps53, Zrsr2-ps1, Nudcd3, Appbp2, Mtmr4, Ctns, Igdcc4, H2az2, Phykpl, Mrpl10, Adamtsl1, Nudt12, Smcr8, Drg1, Acox1, Ncbp3, Endov, Rps6kb1, Dus1l, Wdr81, Fxr2, Tbkbp1,
Osbpl7, Srr, Prpsap2, Nnat, Fam222b, Cenpv, Spag5, Nf2, Bcas3, Ap2b1, Wscd1, Cdr2l, Sarm1, Rai1, Mcrip1, Shh, Rpl27-ps3, Rptor, Ap1b1, Prpf8, Mbtd1, Nbr1, Mgat5b, Lsm11, Paqr8,
Gstm5, Rabep1, Pipox, Zmat5, Unc119, Fam171b, Rfng, Tsnax, Cops3, Gm5124, Dcaf7, Narf, Emc6, Ddx52, Ednrb, Fgfr2, Vtn, Sgce, Magohb, Cnp, Cdkn2c, Zfp454, Jpt1, Nat9, Cnot8,
Abhd4, Enox2, Efhd2, Trim37, Rasl10b, Smg6, Arrb2, Dhx8, Pip4k2b, Btg2, Smg8, Supt6, Rab5c, Eftud2, Mfap3, Cbx1, Lrrc61, Stat3, Camta2, Mrpl58, Cdk5rap3, Tepsin, Natd1, Dbnl, Napepld,
Xtbd1, Coa3, Med9, Snf8, Ctc1, Cdc42ep4, Mks1, Nf1, Xlr3a, Impact, Gm11627, Kctd2, Tvp23b, Atp5pd, Rnf187, Ssh2, Cant1, Limd2, Prkar1a, Heyl, Dalrd3, Gps2, Slc25a11, Csnk1d, Hap1,
Zfp652, Cwc25, Grb2, Suz12, Ptch1, Zmiz2, Alyref, Fez1, Lzts1, Aatf, Nprl3, Git1, Thoc5, Bptf, Neurod4, Tbc1d9b, Mlx, Eif4a1, Dynll2, Mrm1, Stxbp4, Slc38a10, Ddx56, Sfi1, 5730455P16Rik, Ppp2ca,
Scg2, Slc36a1, Abcd2, Nckap5, Prpsap1, 4933427D14Rik, Mprip, Ncor1, Npepps, Psmb3, Dhrs13, Cisd3, Rundc1, Mrpl45, Gpatch8, Tmem94, Klhl11, Ykt6, Glyctk, Vps25, Megf10, Nt5c, Dmrta2, Ankfy1

Study: GSE90827
